Organism: Homo sapiens
Source: Harmonizome dataset LINCS L1000 CMAP Chemical Perturbation Consensus Signatures
Set type: small molecule perturbation
Association: gene-small molecule associations by differential expression of gene following small molecule perturbation
Measurement: gene expression by L1000 assay

Increased expression (1):
CEBPD

Decreased expression (1):
- FOSL1 (FOS like 1, AP-1 transcription factor subunit)

Set: PP-110
